Gene list: CPC005 A549 6H-digitoxigenin-10.0
Species: Homo sapiens
Database: Enrichr library LINCS L1000 Chem Pert
Set type: genes differentially expressed after treatment with a drug or compound
Resource: https://clue.io/

Up-regulated or higher (160):
ABCB6, ABCD3, ADCYAP1, AKIRIN2-AS1, AKR1A1, AKR1B1, AMDHD2, ANGPTL2, ANKRD10, ANP32A, AP2S1, APBA1, APBB1, APOO, AQP1, ARHGAP28, ARHGAP33, ARID1A, ARID5B, ARPP19, ATP11A, ATP1A1, ATP2B1, ATP5F1D, AURKA,
BAP1, BATF, BCLAF1, BMP3, C11orf71, C1QA, C1QB, C6orf62, CA14, CA4, CACNG4, CACNG5, CAPN10, CARD8, CARMIL1, CBFA2T2, CCDC59, CCDC6, CCNC, CCND2, CCR9, CD44, CDH4, CEP72, CEP76,
CFH, CHD7, CHD8, CHML, CLCN7, CLDN7, CNPPD1, COIL, COL10A1, COL11A1, COL1A1, COPZ2, CSN1S1, CXCR5, CYP51A1, DDAH1, DDB1, DGCR11, DPM2, DSG2, DSN1, DSTN, DTNA, ECH1, EMC7,
EPS8L1, F7, FAIM, FBXW10B, FOXF1, FRY, GABRB3, GJD2, GLP2R, GPC1, GPR107, GPR22, GRM5, GZMA, HAVCR1, HAX1, HDAC6, HEMK1, HNF4G, HNRNPA3, HNRNPAB, HOMER2, HSPG2, IER3IP1, IKBKB,
IKBKE, IL22RA1, IVNS1ABP, JPT2, JUN, KCNK1, KCNQ2, KIF20A, KIF5C, KIFBP, LAP3, MYOZ2, NABP1, NOP14-AS1, NOS3, NPAS2, NPC1, NPM1, NPR2, NPY, NRF1, NUSAP1, PAIP1, PAX4, PHKB,
PKP3, POLR1C, PPIL2, PPP1CA, PPP1R26, PPP2R5B, PPP2R5C, PPP2R5D, PRCP, PWP1, RAB3GAP2, RAD50, REG1CP, RIPOR1, SFI1, SFN, SH3BP5, SLC30A3, SLC5A6, SMYD3, ST6GAL1, STUM, SYK, TAF1A, TAF4,
TAF6, TBC1D1, TLCD3A, TM4SF1, TNFRSF9, TRIM13, UTP14A, WASHC3, XPNPEP1, ZNF132

Down-regulated or lower (131):
- ABCG1 (ATP binding cassette subfamily G member 1)
- ABHD2 (abhydrolase domain containing 2, acylglycerol lipase)
- ABHD6 (abhydrolase domain containing 6, acylglycerol lipase)
- ACOT7 (acyl-CoA thioesterase 7)
- ACSL5 (acyl-CoA synthetase long chain family member 5)
- ACYP2 (acylphosphatase 2)
- ADGRB1 (adhesion G protein-coupled receptor B1)
- AK2 (adenylate kinase 2)
- AKR1C1 (aldo-keto reductase family 1 member C1)
- ALDOA (aldolase, fructose-bisphosphate A)
- ALDOB (aldolase, fructose-bisphosphate B)
- ALPK3 (alpha kinase 3)
- AMT (aminomethyltransferase)
- AMZ2 (archaelysin family metallopeptidase 2)
- AOX1 (aldehyde oxidase 1)
- AP1M2 (adaptor related protein complex 1 subunit mu 2)
- ARPC2 (actin related protein 2/3 complex subunit 2)
- ASB1 (ankyrin repeat and SOCS box containing 1)
- ASB4 (ankyrin repeat and SOCS box containing 4)
- ATF3 (activating transcription factor 3)
- ATF4 (activating transcription factor 4)
- AURKA (aurora kinase A)
- B3GALT1 (beta-1,3-galactosyltransferase 1)
- B4GALT7 (beta-1,4-galactosyltransferase 7)
- BAHD1 (bromo adjacent homology domain containing 1)
- BAX (BCL2 associated X, apoptosis regulator)
- BCAT2 (branched chain amino acid transaminase 2)
- BHLHE40 (basic helix-loop-helix family member e40)
- BLNK (B cell linker)
- BLOC1S1 (biogenesis of lysosomal organelles complex 1 subunit 1)
- BNIP3L (BCL2 interacting protein 3 like)
- BSPRY (B-box and SPRY domain containing)
- C2 (complement C2)
- CASP3 (caspase 3)
- CCL5 (C-C motif chemokine ligand 5)
- CCN2 (cellular communication network factor 2)
- CD2BP2 (CD2 cytoplasmic tail binding protein 2)
- CD55 (CD55 molecule (Cromer blood group))
- CDC45 (cell division cycle 45)
- CDC6 (cell division cycle 6)
- CDK9 (cyclin dependent kinase 9)
- CEACAM5 (CEA cell adhesion molecule 5)
- CENPC (centromere protein C)
- CEP135 (centrosomal protein 135)
- CEP97 (centrosomal protein 97)
- CHKB (choline kinase beta)
- CLDN18 (claudin 18)
- CLEC1B (C-type lectin domain family 1 member B)
- CLN5 (CLN5 lysosomal BMP synthase)
- CLPP (caseinolytic mitochondrial matrix peptidase proteolytic subunit)
- COG7 (component of oligomeric golgi complex 7)
- COL18A1 (collagen type XVIII alpha 1 chain)
- CREB1 (cAMP responsive element binding protein 1)
- CRY2 (cryptochrome circadian regulator 2)
- CSF2RA (colony stimulating factor 2 receptor subunit alpha)
- CSNK1A1 (casein kinase 1 alpha 1)
- DAXX (death domain associated protein)
- DCTN1 (dynactin subunit 1)
- DHRS2 (dehydrogenase/reductase 2)
- DICER1 (dicer 1, ribonuclease III)
- DLK2 (delta like non-canonical Notch ligand 2)
- DMAC2L (distal membrane arm assembly component 2 like)
- DOC2B (double C2 domain beta)
- DOCK6 (dedicator of cytokinesis 6)
- DYNC2LI1 (dynein cytoplasmic 2 light intermediate chain 1)
- EDNRB (endothelin receptor type B)
- EGFR (epidermal growth factor receptor)
- EHD1 (EH domain containing 1)
- EHMT1 (euchromatic histone lysine methyltransferase 1)
- EML3 (EMAP like 3)
- EPS8L1 (EPS8 signaling adaptor L1)
- EXOSC5 (exosome component 5)
- FAM163A (family with sequence similarity 163 member A)
- FAM174B (family with sequence similarity 174 member B)
- FAM53B (family with sequence similarity 53 member B)
- FKBP11 (FKBP prolyl isomerase 11)
- FOXO4 (forkhead box O4)
- FPR3 (formyl peptide receptor 3)
- GABRR2 (gamma-aminobutyric acid type A receptor subunit rho2)
- GAR1 (GAR1 ribonucleoprotein)
- GART (phosphoribosylglycinamide formyltransferase, phosphoribosylglycinamide synthetase, phosphoribosylaminoimidazole synthetase)
- GFI1 (growth factor independent 1 transcriptional repressor)
- GNAL (G protein subunit alpha L)
- GNRHR (gonadotropin releasing hormone receptor)
- GPX1 (glutathione peroxidase 1)
- GZMK (granzyme K)
- H2BC8 (H2B clustered histone 8)
- HAND2 (heart and neural crest derivatives expressed 2)
- HEBP1 (heme binding protein 1)
- HESX1 (HESX homeobox 1)
- HFE (homeostatic iron regulator)
- HLF (HLF transcription factor, PAR bZIP family member)
- HLTF (helicase like transcription factor)
- HNRNPH2 (heterogeneous nuclear ribonucleoprotein H2)
- HSPH1 (heat shock protein family H (Hsp110) member 1)
- ICAM3 (intercellular adhesion molecule 3)
- IDH2 (isocitrate dehydrogenase (NADP(+)) 2)
- IGHM (immunoglobulin heavy constant mu)
- IL6 (interleukin 6)
- KAZALD1 (Kazal type serine peptidase inhibitor domain 1)
- KAZN (kazrin, periplakin interacting protein)
- LPGAT1 (lysophosphatidylglycerol acyltransferase 1)
- LTA (lymphotoxin alpha)
- LYRM1 (LYR motif containing 1)
- MELK (maternal embryonic leucine zipper kinase)
- NOSIP (nitric oxide synthase interacting protein)
- NPEPL1 (aminopeptidase like 1)
- NREP (neuronal regeneration related protein)
- NTRK2 (neurotrophic receptor tyrosine kinase 2)
- PAK6 (p21 (RAC1) activated kinase 6)
- PCM1 (pericentriolar material 1)
- PIK3R4 (phosphoinositide-3-kinase regulatory subunit 4)
- PLXNA1 (plexin A1)
- PPP1R7 (protein phosphatase 1 regulatory subunit 7)
- PRB1 (proline rich protein BstNI subfamily 1)
- RECK (reversion inducing cysteine rich protein with kazal motifs)
- RETREG2 (reticulophagy regulator family member 2)
- RFPL2 (ret finger protein like 2)
- RFX1 (regulatory factor X1)
- RGS5 (regulator of G protein signaling 5)
- RPL18 (ribosomal protein L18)
- RRAGA (Ras related GTP binding A)
- SIKE1 (suppressor of IKBKE 1)
- SSTR3 (somatostatin receptor 3)
- STAT5B (signal transducer and activator of transcription 5B)
- SUGCT (succinyl-CoA:glutarate-CoA transferase)
- TAT (tyrosine aminotransferase)
- UBE2L6 (ubiquitin conjugating enzyme E2 L6)
- USP14 (ubiquitin specific peptidase 14)
- VIPAS39 (VPS33B interacting protein, apical-basolateral polarity regulator, spe-39 homolog)
- ZNF586 (zinc finger protein 586)
